Gene list: Glycoprotein Dominated 2013-2016 Outbreak GSE84865 1
Species: Homo sapiens
Database: Enrichr library RNAseq Automatic GEO Signatures Human
Study: GSE84865
Set type: genes differentially expressed between conditions of a GEO RNA-seq study

Up-regulated or higher (250):
C15orf40, MRPS31P5, IKZF3, AGAP5, AC109486.1, AKR1B15, GCNT7, PLEKHM1P1, FAM227A, RP11-313P13.4, RPL3P1, ARHGEF4, BIVM, MTARC1, TSEN2, GYG2P1, FAM151B, TMPRSS4, SLFN12L, OSBPL10, PTK6, PLCD4, SFI1, ABCA9, AC024560.3,
LRRC74B, DYNAP, CSTPP1, SZT2, FBXL2, AP3B2, POC1A, RP11-166B2.1, TENM4, SUMO4, CYP46A1, ZEB1, AJM1, RP11-382A20.3, DLEC1, ZNF83, ZNF347, PDE5A, GRIP2, RP11-169L17.3, AC007040.11, PPA2, TCEA1P2, CROCCP2, RP11-307A17.2,
NEK11, PLGLB1, THSD4, RP11-274B21.2, ARHGEF10, ALDH1L1, RP11-9J18.1, MMS22L, SLC35D4, ANKMY1, DELEC1, CCDC144BP, NKTR, C4BPB, PXMP4, RP11-286N22.8, CCDC80, FBXO27, PGM5P2, SERPIND1, TSPAN5, YES1P1, TTLL3, KBTBD6, EMP2,
ZNF680, SFXN2, CACNA1A, OTUD7B, TIGD1, GGNBP1, DIPK2B, FHIP1B, C2orf81, NUTM2A, PGBD4, ZNF552, LDHAP2, IFT70B, SPACA6, GRAMD4P3, SUGP2, ATP10B, TRNAU1AP, ZNF556, STAG3L3, DBF4B, RP11-120K18.3, SLC2A11, ZNF26,
SENP7, FAM221A, CTD-2026D20.3, ATP7B, ZBP1, SERTAD4BP, MYLK, CHST6, SMG1P3, C12orf76, WDR90, ITIH5, ZNF383, WARS2, WHAMMP3, GP6, F2RL3, FAM47E, MOK, MRNIP, ANKAR, BMS1P4, LYSMD1, RP11-454F8.2, COMMD3-BMI1,
CFAP251, DUSP28, GSTM3, AC006116.20, SPDYE16, NPIPB4, TRPM8, GTF2IRD2B, SPRYD4, DNASE1, ZSCAN31, DDX10P1, ZNF670-ZNF695, ACAD11, LTO1, RP11-157K17.5, EBLN2, PFN1P2, TAFA2, NANOG, ASB18, LPIN3, LEAP2, ZBTB49, L3MBTL1,
UGGT2, TMEM220, ZNF594, GCSAML, DCN, OPRM1, GMDS, VPS16, AC006978.6, SYT12, KLRD1, PLPP2, GATD3, WASH5P, TTC14, DDTL, SLC22A1, FANCI, GPR75, PTPN14, MTMR7, TRAPPC2, IZUMO1, ZNF397, ZNF433,
BCO2, AC024592.12, ZNF850, GOLGA2P11, PRKAB1, ABI2, REDIC1, NCKAP1, CCT6A2P, CTB-134H23.3, MTCO2P12, COL27A1, RGMA, KHDC1, SEC14L5, SCAND2P, SMG1P5, DNM1, NOC3L, LASP1NB, AF011889.5, LETM2, RP11-386I23.1, MYH11, RP11-18B3.2,
SYNE2, LINC01347, RP11-583F2.1, MAPK8IP3, RP11-153M7.3, POLE, TYMS, KRT18P31, FAM157A, MTND1P11, HYDIN, TP53I13, MYOM3, CTC-479C5.12, CCT6A3P, RPL39L, FAN1, RANBP17, DFFB, CCDC157, TAF1C, AC026248.1, GPR37L1, PTGIR, PDLIM1P4,
SCML4, PLCD3, MPP4, AC093642.5, GTSE1, TPD52L1, ZCCHC9, CCDC159, KCNA7, CAPN3, AC017081.1, ERN2, MTND5P2, ANKRD36C, AC017081.3, ANKRD36, CCDC162P, CYP4F11, GSTM2, RP11-458D21.5, CYP3A5, RP11-206L10.2, ASPA, USE1, TOGARAM2

Down-regulated or lower (250):
DDT, NDUFA2, SNX3, TMEM14C, JOSD2, NDUFA1, DYNLRB1, TMCO1, RAB5A, RWDD1, ENOPH1, RAC1, SNRPC, KGD4, ATP5ME, H3-3A, COX6B1, UQCR11, LSM7, NDUFA11, CFL1, SLC25A11, RANGRF, UQCRB, COX7A2L,
RPS28, TBCA, SRP14, KCTD11, MKKS, RTN2, ATP6V1E1, BRK1, TMA7, SUMO2, TAF12, MCMDC2, PPIA, VDAC1, UQCR10, LSM4, PSMG2, NDUFA13, ATP5MK, NACA, UBE2Q1, TSC22D4, TMEM158, NDUFB11, PPP2R5B,
RNASEK, ANAPC11, SPG21, CHMP5, MRPL53, CLPP, RPAP3, COMMD4, SARNP, RPL22, RPL37A, PPP2R3C, MAD2L2, RPL11, ACP1, CYB5R2, NME2, FEZ2, ARL2BP, SCN3B, MAP2K1, GPSM3, BLOC1S4, UBA52, ZMAT2,
SYF2, ARPC1B, C19orf53, COX4I1, RBMX2, DALRD3, COMTD1, ELOC, NFKBIB, MXD4, NDUFB10, SDHD, JKAMP, ELOB, SERP1, SELENOS, ATP5F1E, C9orf78, NDUFS6, CLTA, PKMYT1, UNG, RP11-73M18.2, H2AZ1, CTC-281F24.5,
HMOX2, PRPF6, UBE2L6, MOCS2, MICOS13, RAP1A, MAGED2, TMEM258, SUMO3, PSMD10, B2M, PFDN6, GLCCI1, RNF113A, COX5B, RNF10, SF3B6, PSMA4, METTL23, COX7A2, PTRHD1, SCAMP3, HYAL3, RWDD4, SLC25A3,
UBE2V2, NDUFA7, RNF146, SLC38A2, VAMP8, CHCHD1, CMC4, RAB29, ROMO1, AC004980.9, NADK, PSMB6, UBE2D3, AIFM1, FUNDC1, DNAL4, MRPS21, SNRNP27, ABCF1, ATP6V0E1, PCDH9, PRDX6, ZNF706, OST4, LAMTOR4,
TIMM23, MICOS10, PARK7, COX5A, NDUFB2, MYL12B, HPGDS, DNAJC30, DNAAF2, TXN2, UBL5, DUS1L, RING1, SELENOH, MRFAP1, COX6C, ZNF428, LMAN2L, COX6A1, PDAP1, SAP18, H2AJ, TMEM243, PRR13, TSSC4,
ZNG1B, CDIPT, CFDP1, TOMM34, MAFG, GABARAP, TMEM59, ERH, WDR83OS, CAPNS1, C18ORF21, SSBP1, SACK1A, PET100, DYNLT1, RBM8A, SUCLA2, UQCC2, JTB, NDUFC2, POMP, PDCD5, NUFIP1, MIF, EMG1,
COX7C, MRPL50, SNRPG, ZNF511, NDUFB1, UBTD2, UBXN1, GPR137, ATP6V1H, SMIM26, CIB1, RBM4B, UQCRFS1, NUP54, EMC6, UQCRH, LAS1L, EDF1, TAF13, EIF4EBP3, AP2S1, NANS, COMMD3, TMBIM6, PIN4,
ATP5IF1, NDUFB4, UBE2E3, PSMA7, OAZ1, RPL37, RPL23A, MARK4, ATP5MC1, SGO1, C2orf76, ATP5PB, UQCRQ, DCTN3, ATP5MC2, NDUFC1, MRPS24, NDUFA3, NOL7, SURF1, ARL2, FKBP3, SLIRP, RAVER1, CD47
